Organism: Homo sapiens
Source: Enrichr library RNAseq Automatic GEO Signatures Human
Set type: genes differentially expressed between conditions of a GEO RNA-seq study

Up-regulated or higher (250):
ABI3, AFAP1, ANOS1, ANXA11, APOL4, ARHGAP25, ARHGEF3, ASCL2, ASPHD2, ATP1B1, ATP6V0A1, AXL, BCAR3, BHLHE41, BRIP1, BTN3A1, BTN3A2, C19orf38, C2CD2L, C4B, C5AR1, CA11, CAMK1, CAVIN1, CBS,
CCDC69, CCNA1, CCND1, CCPG1, CCSAP, CD300LF, CDS1, CES1, CH507-42P11.8, CHI3L1, CHKA, CHST11, CIRSR, CLCN4, CLEC2B, CLEC6A, CLEC7A, CLN8, COLQ, CORO1A, CREB5, CRTAM, CXCL9, CXCR2P1, CXXC5,
CYP27A1, CYP2S1, CYTIP, DBF4, DEDD2, DENND1B, DHCR24, DNASE2, DOCK8, DOK2, DOP1A, DTX4, DUSP4, EDN1, EGR2, EGR3, ENTPD1, ERAP2, ESPL1, ESYT2, EVI2A, EVI2B, EVL, FADS1, FADS2,
FAM124A, FAM78A, FAM8A1, FBP1, FCGR1BP, FGL2, FRG1, FZD1, FZD4, GABARAPL1, GALM, GAS2L1, GBP5, GCLC, GIMAP4, GLT1D1, GP1BA, GPAT3, GPR157, GPR35, GPRIN3, GRIN3A, GRK6, GSE1, GTF2IP1,
GVINP1, HAVCR2, HIP1, HK3, HPCAL1, HSD3B7, HSH2D, HSPB1, HVCN1, IFNL1, IL12A, IL1R2, IL23A, IL27RA, IL32, IRF2BP2, ITGAL, ITGAM, ITGB7, JAG1, KCNE3, KCNMA1, KIAA0513, KIAA0930, KLHDC7B,
KLHL24, KLHL6, LAMA3, LASP1, LDLR, LEPROTL1, LGALS17A, LGALS2, LGALS3BP, LILRA2, LIMK1, LIMS1, LONRF1, LPCAT2, LRRC4, LRRK2, LST1, LTA, LTA4H, MAFF, MAP4K3, MBP, MEF2D, MEGF9, MICAL1,
MMP9, MPEG1, MSMO1, NAB2, NCF1, NCF1B, NCF1C, NDST1, NEMP1, NFAM1, NFATC1, NFKBID, NHLRC3, NR4A2, NUMBL, OAF, OTOF, P2RY11, PAK1, PDCD1, PDGFB, PDK3, PLA2G4C, PLAAT4, PLEKHG3,
PLXNB2, PMAIP1, PPARGC1B, PPM1M, PRCP, PRRG4, PRXL2A, PTK2B, PTPN6, RAB7B, RANBP3L, RASGEF1B, RBM38, RFLNB, RGCC, RMI2, RNF166, RXRA, SASH3, SC5D, SCD, SCIMP, SDC3, SEMA4D, SERPING1,
SFMBT2, SFXN3, SGMS2, SH3BP1, SH3BP5, SLC16A6, SLC1A4, SLC23A2, SLC25A25, SLC25A40, SLC26A11, SLC29A3, SLC44A2, SLC6A12, SMC4, SMPD3, SP140, SPN, SPP1, SQSTM1, SRPK2, SSTR2, ST14, ST3GAL1, ST3GAL5,
STX18, SULF2, TAGAP, TCF7L2, TGM2, THRA, TIFAB, TMTC1, TNF, TNFSF14, TNFSF15, TRAF4, TRANK1, TUBA1A, UAP1L1, UBD, VASH1, VSIR, VWA8, YPEL4, ZBP1, ZBTB1, ZBTB7B, ZMYM3, ZNF318

Down-regulated or lower (250):
PDCD11, DENND2D, SLC39A14, MAF, TNFSF8, STXBP5, STAB1, PTGFRN, PMP22, HIF1A, MARCHF1, BMP6, IL18R1, HGF, ITGB5, IL10, LGMN, LIMK2, NDST2, PVR, ETS2, BAALC, SLC25A37, MOB3B, CR1,
RGS16, MFHAS1, MPRIP, TIMP1, ADAM19, TLR7, ELL2, LY6K, SERPINB2, CEMIP, ABCA7, KITLG, TFRC, MRPS27, ACOD1, CD163L1, VAV1, URB1, BCL6, SAMSN1, KANK1, TRIP10, SDC2, PAM, DUSP1,
CYP27B1, C1orf21, SGPP2, FAM20A, CTPS1, SMS, SLC41A2, TIAM1, SMIM3, CAPN2, ELL, IL21R, TNFRSF1B, SH3PXD2B, IL7, SEMA3C, MYO10, PLTP, IPO5, NAV1, WDR3, PUM3, TRGC2, CD93, ITGB8,
NCS1, KANK2, MARCO, TNFRSF1A, SLC26A2, F13A1, FJX1, FSCN1, CHI3L2, VNN2, TNFRSF8, CEPT1, DLL1, GPNMB, GLIPR1, ADARB1, GPR85, BATF3, FERMT2, RNF144B, DDX21, FOLR2, MRPL3, NAMPTP1, S1PR1,
TRIB1, PDGFA, PRKCH, ADAM9, SLCO4A1, DPEP2, RP11-497H16.7, RARRES1, PDSS1, C1orf122, ACE, PPP1R3B, RPRD1A, A2M, MB21D2, MAP3K5, CTSK, WDR43, FKTN, SLC18B1, NOL6, ARRDC3, FZD6, MRTO4, SELENOP,
SLC16A7, NABP1, IL7R, ADM, HAMP, BOP1, NAMPT, MARCHF2, PKIB, XKR9, MAOA, AKR1C1, VSIG4, TRGC1, RHOH, CEMIP2, SLA, POLR1A, GK5, CD163, TMEM237, AMIGO2, LTBP2, ABCA1, THBD,
MMP7, MMP19, BATF, MCTP2, LAMB3, LRG1, CYP1B1, IL2RA, PGS1, STRIP2, TGFA, STEAP4, RASSF4, PID1, TTC27, ECM1, RNASE6, TNFSF9, PTPN2, TNC, KCNA3, EHF, LDLRAD3, PLAC8, FN1,
MET, AC013461.1, SMARCA1, PAXIP1, FARSB, FPR2, RIOX2, CRLF2, LAD1, MPZL1, MCCC2, SOCS2, NAIP, ALDH1A2, GREM1, ETS1, SVIL, PUS7, FSD1L, UGCG, ANTXR2, TNIP3, CHCHD7, HEATR1, TRAF3IP2,
FPGS, ADGRE1, RND1, AC010980.2, PTX3, CCM2L, EHD1, UTP20, RUBCNL, GGTA1P, BACH1, SBNO2, URB2, FOXO3, NOCT, RASSF2, CYP7B1, FCGR2B, GNG2, SESN3, STEAP3, RNASE1, CD59, SOCS3, MAP7,
POFUT1, THBS1, PRF1, PSD3, FLVCR2, SLAMF1, SRFBP1, KCTD12, DYRK3, TNFRSF21, DSC2, CPD, ITPKB, CASP5, SEMA6B, RP11-848G14.5, PAICS, WWC2, PRLR, MYBBP1A, SLC16A10, ARNT2, BASP1, SMPDL3A, MGAT4A

Gene set: Ifn-Γ Tlr4-Activated Potentiate M1-Like GSE120944 1
Study: GSE120944
